# CPD001 MCF7 6H-amodiaquin dihydrochloride dihydrate-10.0

Organism: Homo sapiens
Source: Enrichr library LINCS L1000 Chem Pert
Set type: genes differentially expressed after treatment with a drug or compound
Resource: https://clue.io/

Up-regulated or higher (13):
- ALG12 (ALG12 alpha-1,6-mannosyltransferase)
- ART3 (ADP-ribosyltransferase 3 (inactive))
- BAIAP2 (BAR/IMD domain containing adaptor protein 2)
- BTF3P11 (basic transcription factor 3 pseudogene 11)
- CEP104 (centrosomal protein 104)
- CIZ1 (CDKN1A interacting zinc finger protein 1)
- DHX38 (DEAH-box helicase 38)
- DIPK2B (divergent protein kinase domain 2B)
- GLP1R (glucagon like peptide 1 receptor)
- NFIB (nuclear factor I B)
- POU3F2 (POU class 3 homeobox 2)
- SIGLEC8 (sialic acid binding Ig like lectin 8)
- SPICE1 (spindle and centriole associated protein 1)

Down-regulated or lower (29):
- CISD1 (CDGSH iron sulfur domain 1)
- ADRB2 (adrenoceptor beta 2)
- C6orf62 (chromosome 6 open reading frame 62)
- KBTBD2 (kelch repeat and BTB domain containing 2)
- LPAR2 (lysophosphatidic acid receptor 2)
- PPP1R14B (protein phosphatase 1 regulatory inhibitor subunit 14B)
- ATP6V0E1 (ATPase H+ transporting V0 subunit e1)
- PIN1 (peptidylprolyl cis/trans isomerase, NIMA-interacting 1)
- CCHCR1 (coiled-coil alpha-helical rod protein 1)
- ESR1 (estrogen receptor 1)
- ASAP3 (ArfGAP with SH3 domain, ankyrin repeat and PH domain 3)
- ATP9A (ATPase phospholipid transporting 9A)
- CACNB1 (calcium voltage-gated channel auxiliary subunit beta 1)
- H2AC11 (H2A clustered histone 11)
- IL6ST (interleukin 6 cytokine family signal transducer)
- CD207 (CD207 molecule)
- CREBBP (CREB binding lysine acetyltransferase)
- FUBP1 (far upstream element binding protein 1)
- AP1S1 (adaptor related protein complex 1 subunit sigma 1)
- AUP1 (AUP1 lipid droplet regulating VLDL assembly factor)
- RAI14 (retinoic acid induced 14)
- MTCL1 (microtubule crosslinking factor 1)
- CD7 (CD7 molecule)
- DHRS2 (dehydrogenase/reductase 2)
- CEACAM5 (CEA cell adhesion molecule 5)
- ANXA2P2 (annexin A2 pseudogene 2)
- SOX11 (SRY-box transcription factor 11)
- ASB4 (ankyrin repeat and SOCS box containing 4)
- CASP1 (caspase 1)
